# NPDC1

Organism: Homo sapiens
Source: CM4AI KOLF21J CRISPRi Gene Perturbation Atlas, Harmonizome

Up-regulated genes (258):
ARID1B, CLCF1, PHLPP2, LY9, WLS, PCDH20, CFAP299, TXLNG, NUDT18, MMP28, TMEM132E, TSGA10IP, PCDHB8, POLE2, SMIM38, AMN, DNAH8, FPR3, ABCC2, TMEM178A, SPEF1, TOMM20L, CCDC27, TSC1, BCO1,
RMDN3, SGK1, ZNF831, ADGRG1, SPINK14, H3-7, MUSK, AIFM3, HSD17B7, ZFYVE27, CYB561D1, DHDH, UCP3, MISP, CHRNA1, FPR1, RPP14, ITIH6, OTX1, CRYBB3, C5orf46, TNFRSF9, MAPK8IP2, C2orf80, CIITA,
LMOD3, TUBB, FSHR, TEX26, SLC17A6, GIPC1, STK33, DLL4, JAG2, TRIM55, SYT3, AKR1C1, BATF2, CSF3, GAPDHS, RAMP3, ELAVL4, GDA, SERPINB2, TRPV5, CLEC6A, MRPL53, ZNF28, FMO2, HECTD4,
LHX6, JAML, ROPN1B, TSPAN16, LEPROTL1, VAV1, KLF9, METTL22, PRAM1, AGT, ADAT1, SPACDR, STK25, KLHDC7A, LCNL1, SFRP5, CD5, STX10, IL4I1, DDTL, CARD6, KLK5, EPCIP, NOTCH2NLR, RADX,
NAV2, LRRC32, CCDC177, EIF3J, HHLA2, OVOL3, CTSO, OR2A7, HLA-DOB, SHCBP1L, ARL15, MARCOL, LRRC63, ASGR2, LCP2, SLC22A7, DMBX1, VWA3A, PCDHGA2, GOLGA8H, SCGB3A1, DUSP29, MAGIX, FAM81A, GDF9,
POTEF, PCP4L1, LCP1, C1orf94, MRAP, OSTN, DKK3, SOSTDC1, IDI2, TCAP, AKT1S1, GOLGA6B, IL21R, LPA, MAB21L4, HYCC1, CCL5, DCP1A, EDIL3, RASGRF1, CSRNP2, ABCA9, ACSS1, KCNN4, LINS1,
TAFA3, LYST, ISL2, CFP, ARGFX, H4C9, MEOX2, ZP1, DEF6, NDUFS7, CCDC13, MMS22L, HSD3B7, FCAR, PEX10, CASP8, CD101, NPNT, PRR22, UNC93A, SORBS2, KCNA7, NT5C1B, HLA-DPA1, GALNT1,
CPSF4L, FOXG1, TNFSF9, PSAT1, SPP2, C1orf232, SLC17A3, PRKG1, TF, SAA1, TMEM229A, TBXT, IFT27, HORMAD1, DRC7, MECP2, PGM1, TULP1, FETUB, ZDHHC2, GPHA2, NPAS4, CLEC19A, RTL9, SPAG4,
ADAMTS2, RXRG, ZBP1, ARL14EPL, ACSBG1, ADGRF5, CAGE1, UPB1, PTPN4, ALDH3B2, WDR49, KCNJ8, S100A14, MOCS1, ATCAY, KRT86, SPATA20, ADAD2, ZNF853, PI16, IL12A, FAM78A, BFSP2, MYF6, MYL12A,
ZMYND10, CASP2, CLUL1, SCT, TBX10, TMC3, SMPX, MIGA2, ALS2CL, LOXHD1, AHNAK2, C10orf71, OR6F1, LRRC74A, IL6, ADAT3, ATP8B4, LIF, DEFB131B, SLC35G6, PAIP1, CBLN1, MYO16, ARSA, TMEM88,
TMPRSS7, CLDND1, RBM26, CBLN3, UTS2, PLPP4, MAP1LC3C, CALN1
